MCF7 COSTUNOLIDE 1ΜM 24H
Homo sapiens, Enrichr library Sciplex Drug Perturbation Signatures 2025

Set type: genes differentially expressed after treatment with a drug or compound
Resource: https://jaspar.elixir.no/

Up-regulated or higher (499):
NME1, PHLPP2, CEP290, ZHX3, PRR14L, MAP3K7, SPECC1, FLNA, EIF4H, ARHGAP11A, MRPS11, PPP2R2D, DEK, GAPDH, ATP5F1E, AHNAK, ATP2B1, PTEN, FNBP1L, THADA, PRSS8, BRD4, EIF4B, HSPA8, ADGRA3,
TMEM184C, CADM1, UBE2E2, ERBB4, SEC16A, METTL9, ORC5, ZFR, UBE3C, RPA3, DCTPP1, GALNT6, SUMF2, RTF1, BLVRB, CYTH1, AQR, ACTR2, DLGAP3, FNDC3A, ATP9A, MTDH, SECISBP2, SLC12A2, DCDC2,
MAF1, BTBD7, ZNF217, TPT1, RPRD2, AKT1, RPL36AL, ADRM1, ABCF1, PSMC5, PTPN13, OST4, EML4, CLMN, CNBP, MIDEAS, VPS13A, APPL2, FKBP1A, ZNF562, ATL2, VAPA, KHSRP, NUCKS1, LTBP1,
GPATCH2L, BIRC6, NHERF1, SRRM1, GDI2, USP7, YME1L1, KDELR1, CERS6, ATP5MC1, SHTN1, HSPH1, ESD, PKM, NIN, LONRF2, AGAP3, METTL2A, DGKH, PARK7, TRERF1, ARHGEF12, HELZ, TXNRD1, TNRC6C,
EVL, RNF167, PPP1CB, SLC2A6, CCZ1B, SARAF, LY6E, PRKX, ELOB, RACK1, LOC112694756, PRPF3, GIPC1, PRKD2, MDH2, OGDH, SETX, MARK2, GDE1, RIMS2, KPNA4, YBX3, TTC7B, NPEPPS, TFF3,
EFR3A, ARHGEF10L, TOP1, SLC25A17, DYNLL1, RPLP1, COBLL1, RPL7A, CCND1, KMT2E, MACF1, GAN, NRP1, CAPNS1, SYTL2, PRDX1, LUC7L3, EPS15, CTNND2, TSTD2, DDX42, CDV3, IREB2, MPP7, PPIB,
H3-3B, CNKSR3, SMCHD1, NELFCD, SAMD1, PSMB5, CPA6, MYH14, P4HB, MARCHF7, QKI, SUPT16H, ZBTB7A, RPS10, FBXO11, RPS17, CAPZB, UBTF, ZMYND8, LAMTOR1, SLC22A23, EIF2B3, MINK1, EZH2, DCP1A,
SH3GLB2, HUWE1, MYO5A, LDAH, TEX2, SFMBT2, TMEM150C, PTMA, PPDPF, PKNOX1, SRGAP2, YWHAB, FTH1, ATP6V0D1, BRD10, STRBP, TSLIG1, RAB6A, TMED10, ARIH1, STARD10, MAP7D3, RC3H1, CFAP97D1, TMSB10,
DESI2, CDC42, DIAPH3, EIF3I, FOXA1, ARF1, INTS1, DAND5, SMARCB1, SLC25A1, CREBBP, USP1, SRRM2, EEF2, MBNL1, SSH2, WTAP, PSMD6, IRX2, PBX1, MELK, HDGFL3, CDC42BPA, UQCC1, BCAS3,
RPS2, BRK1, BCL2, RPS27, MROH1, FAM107B, VPS72, HNRNPD, SQLE, USP15, NPAS3, LATS1, RNF115, NCOR2, RERE, S100A14, RPS19, KTN1, EFCAB14, PRPF38B, BRF1, NIPAL2, INTS6, TMED2, SH3BGRL3,
MLXIP, TBL1X, FLII, MRFAP1, SOX4, CSDE1, PFKP, KIF21A, DFFA, CALM1, OSBPL8, LARP1, TPI1, CHST15, COG8, DHX32, CHD4, TMEM181, MAPKAP1, BCAR3, ZMYM5, NDUFA10, MED13, GABPB2, KCND3,
PIK3R1, DPP9, CENPB, DCTN1, HSP90AA1, CANX, ANKRD12, PAPOLA, PCED1B, NUDT14, TPD52L1, TMTC2, COPS9, JAK1, TRPC4AP, PITPNA, FAM168B, GSE1, PREX1, SLC4A7, XIAP, KANSL1, JMJD1C, GPR137C, PDZRN3,
DTNA, PDXK, RPS6KA5, GSK3B, TPM3, ERGIC1, MYL6, GNAS, MGST1, FBXW7, ATXN7L3B, POTEF, EPRS1, GPBP1L1, NSD1, CTNNA1, GTF2IRD2B, CA12, ZNF721, HOOK3, AFTPH, HDGF, CYB561, DPY19L4, AP1G1,
OS9, GULP1, TJP1, TTC1, GTF3C1, KRT19, WDR26, TM9SF3, UBR4, VPS4A, PCNX1, MGAT4A, AGO2, ATP2A3, ZDHHC7, ERC1, ZBTB46, TRIP11, UBC, TRIP12, ACTN4, SNX27, GFOD1, PTTG1IP, MSRA,
FUT8, ARID1A, QSER1, TACO1, ZNF106, STARD7, ACTR3, EEF1A2, EGFL7, IGFBP5, TMTC3, NQO1, KPNB1, EXT1, RETREG2, NRCAM, ARPC4-TTLL3, RPS16, UBN1, UBAC2, KRT8, CAPZA2, PRRC2C, CCT6A, EIF4G3,
LURAP1L, TRPS1, ATE1, INTS4, RO60, NUP160, GPC6, YY1, NOL10, DENND5A, RLF, AVL9, RPL31, SNF8, PHTF1, PI4KB, SET, ZNF236, SMYD3, BPTF, GNPTAB, ATP6AP1, SOD1, PTPRK, CHLSN,
SIDT1, CPNE3, LPP, TKT, DNAJC21, RAD9A, CNOT4, SREK1, PRKCA, SDC4, PPA1, TBX2, GPHN, DCAF6, SETD2, HECTD1, SERPINA2, UBL4A, AAK1, FAM217B, UBXN4, ST3GAL1, GSPT1, TMBIM6, TANC2,
HM13, CTSD, XPO1, PPM1G, MAP4K3, NCOA6, NRF1, VTA1, WAPL, EXOC4, ZNF91, ZNF24, RARS2, PSMB7, WWP1, PTK2, RAB3D, KRIT1, RAB18, KCMF1, SRGAP1, SBNO1, ATRX, KHDRBS1, SF3B1,
PFN1, HS6ST3, BASP1, DOCK1, IRS1, FAF1, BAZ1A, LETM1, SLC23A1, UBR5, CEP78, ARFGEF3, HP1BP3, DST, NOL9, RPS6KA3, CTDSPL2, CAPN1, DMXL2, RTN4RL1, SEMA5A, RCC2, BUD23, LMNB1, SPATS2,
ABHD2, TCF7L2, LGALS12, TAOK3, PSMD1, HSPA5, USP3, SGCG, GPATCH2, TRIM33, GMPS, LARP1B, PHLDA2, TUFM, ARPC1B, YWHAQ, SLC2A4RG, FNBP1, RPS6KB1, GGA3, TM9SF2, SLC35E1, CNST, ZKSCAN1

Down-regulated or lower (495):
ABAT, ABCA12, ABCA5, ABCC5, ABI1, ACER3, ACSL3, ACYP2, ADARB1, ADCY1, AFF1, AFF4, AGAP1, AGPAT3, AKAP13, AKR1A1, ALCAM, AMZ1, ANAPC5, ANK3, ANKFY1, ANKRD26, AP2M1, APBB2, APOD,
ARB2A, AREG, ARF3, ARFGEF1, ARHGEF11, ARID3A, ARID4B, ARL15, ASCC3, ASH1L, ATAD2, ATOSA, ATP5F1B, ATRNL1, ATXN1, ATXN2, ATXN7L1, AURKA, B4GALT1, BCAS1, BCAS4, BCL9L, BMPR2, BRD2, BRIP1,
BSG, BTBD9, BTG1, CA8, CALCR, CAMSAP2, CAPRIN1, CARNMT1, CAV1, CBFB, CBL, CBX5, CCDC125, CCDC170, CCDC57, CCDC6, CCNF, CCSER1, CCT2, CD151, CDH18, CDK13, CDK19, CDK4, CELSR1,
CELSR2, CFAP44, CFDP1, CHD3, CHD9, CHFR, CLIP1, CLOCK, CLTA, CNOT2, CNPY3, COA1, COG4, COL4A5, COL5A1, COX6C, COX8A, CRTC1, CSAD, CSE1L, CSPP1, CST3, CSTPP1, CUEDC1, DAAM1,
DAG1, DAGLB, DCAF1, DCPH1, DDX46, DEPDC5, DIP2C, DLC1, DLG1, DNAJC3, DNAJC5, DNAJC6, DNM2, DNMBP, DPM1, DSCAM, DSPP, EEIG2, EHBP1, EIF2AK2, EIF2AK3, ELAPOR1, ELP2, EMP2, ENO1,
ENOSF1, ENTREP1, EP400, ERBB3, ERGIC2, ESR1, ESRP1, ESYT1, ETFA, EXOC6, FANCC, FANCI, FANCM, FBP1, FBXW8, FGF12, FIRRM, FIS1, FMN1, FRYL, FUBP3, FZR1, G2E3, GALNT1, GALNT10,
GATA3, GDNF, GFRA1, GLCCI1, GMDS, GNA14, GON4L, GPBP1, GPD2, GPRC5A, GREB1, GRHL2, GTF2IRD1, HDAC8, HECW2, HELZ2, HERC4, HIP1, HIPK1, HIPK2, HIVEP2, HIVEP3, HMOX2, HNRNPA1, HOMER2,
HOOK2, HS3ST3A1, IFI27, IFI6, IFITM3, IGF1R, IKBIP, ILRUN, IMMP2L, INHBA, INTS2, IQCN, IRF2BPL, ITGB4, ITPRID2, JARID2, KAT6B, KCNK1, KDM2B, KDM4B, KDM4C, KHDC4, KIAA1671, KIF1B, KMT5B,
KRT80, KYNU, LARGE1, LDLR, LMBR1, LNX1, LRIG1, LRP10, LRRC58, LUZP1, MACROD1, MACROD2, MACROH2A1, MALRD1, MAN1A1, MAP3K20, MAP3K5, MAP7, MAPK1, MARCHF1, MASTL, MBD5, MCCC1, MED13L, MED14,
MGAT5, MICU1, MICU2, MLLT6, MLPH, MMADHC, MON2, MRTFB, MSI2, MTA3, MTFMT, MUC1, MYADM, MYH9, MYO1E, MZT2B, NAALADL2, NBAS, NBPF19, NBR1, NCK1, NCKAP5, NCOA3, NECAB1, NEDD9,
NFATC2IP, NFIB, NINL, NOS1AP, NRG3, NRIP1, NT5C2, NTN1, NUMA1, NUMB, NUP153, NUP188, NUP98, OGFR, OPA3, OSBPL1A, OSBPL9, PABPC1, PACS1, PAN3, PARD3, PARN, PARP14, PARP6, PAWR,
PBX3, PCBD2, PCDH7, PCGF6, PCSK2, PDCD4, PDCD6IP, PDE7A, PDIA6, PDLIM7, PDPK1, PFDN4, PGCKA1, PHF14, PIBF1, PICALM, PIEZO1, PIGC, PIGN, PIK3CB, PITPNB, PKIB, PLBD2, PLXDC2, PLXNA4,
PMEPA1, POC1B, POLK, POLR2A, PPP1R13B, PPP2R2C, PPP6R3, PRKCSH, PRPF40A, PSD4, PSMF1, PTBP1, PTBP2, PTBP3, PTCD3, PTPN3, PTPRG, PTRH2, RAB22A, RAB2A, RAB8A, RABEP1, RABGAP1, RABGAP1L, RAD51B,
RAI1, RANBP17, RANBP9, RAPGEF2, RBBP6, RBFOX2, RBM47, RCOR1, RERG, RHEB, RIGI, RMND1, RNF13, RNF130, RORA, RPL12, RPL15, RPL18, RPL23A, RPL30, RPL32, RPL36, RPL36A, RPL7L1, RPS12,
RPS13, RPS18, RPS21, RPS23, RPS5, RPS6, RRP12, RSF1, RSRC2, RTN3, RUNX1, RYK, SAMD12, SAPCD2, SASH1, SATB2, SCAMP4, SCARB2, SCD, SCGB1D1, SCLT1, SCRN1, SCUBE2, SDK1, SEC23A,
SEC63, SEL1L, SEMA3C, SENP6, SGPP1, SHANK2, SHLD2, SHROOM2, SIK3, SIPA1L1, SKA2, SKA3, SLC12A9, SLC19A2, SLC1A5, SLC20A2, SLC24A3, SLC30A5, SLC31A1, SLC38A9, SLC39A6, SLC6A4, SLMAP, SLTM, SMAD2,
SMARCA4, SMG1, SNTB2, SNX14, SNX6, SOAT1, SON, SOS2, SPRED2, SPTBN1, SPTLC2, SRPK2, SRSF10, SSR2, ST8SIA6, STAG2, STARD13, STAT1, STAU2, STK39, STX5, SULF2, SUN1, SVIL, TAF1B,
TBC1D2B, TBC1D5, TBC1D9, TEAD1, TENM3, TEX14, TFF1, TFRC, TGFB2, THEM6, TIMM9, TJP2, TM7SF3, TMCC1, TMEM131L, TMEM135, TMEM245, TMEM267, TMEM64, TNK2, TNKS, TNPO3, TOP2A, TOR1AIP2, TPD52,
TPM4, TPR, TRAP1, TRIM56, TRMT112, TSC22D2, TSPAN14, TTC28, TULP4, UBE2B, UBE3D, UBL3, UGDH, UIMC1, UNK, UPF2, USP24, USP34, VAV2, VCP, VKORC1L1, VPS13B, VPS37C, VSIG10, WDPCP,
WDR20, WDR59, WWOX, XPC, XXYLT1, XYLT1, YWHAE, ZC3H13, ZCCHC7, ZFAND3, ZIC1, ZMYND11, ZNF573, ZNF609, ZNF638, ZNF652, ZNF83, ZNRF3, ZSWIM5, ZXDC
